Organism: Homo sapiens
Source: Harmonizome dataset Tahoe Therapeutics Tahoe 100M Perturbation Atlas
Set type: drug perturbation
Association: gene-drug perturbation associations by differential expression of gene following drug perturbation
Measurement: gene expression by RNA-seq

Increased expression (100):
CTNNA2, PCLO, PARD3B, TENM3, NTM, HDAC9, ANK2, FOXP2, CADM2, GPC3, SEMA3C, PLEKHG1, DST, CDH19, HCN1, CDH10, CDH6, SLIT2, IMMP2L, SMYD3, HS3ST5, RALGAPA1, PEG10, ERBB4, GALNTL6,
NPAS3, UTRN, ANKRD33B, METAP2, COL5A2, ADGRV1, BMPR2, TRPS1, RERE, MEIS2, RAD51B, GLI3, DNAH14, TOX, SOX5, SYT1, FAM171B, INTS6, RABGAP1L, LAMC1, HMGA2, GULP1, ADGRB3, SHROOM3, TARS1,
RAPGEF2, NHSL1, FNDC3B, MBD5, ZFAND3, USH2A, RIMS2, ARID1B, ARB2A, RASAL2, APP, SPTBN1, ADGRL2, BMPR1A, PLCB4, MED13L, ATXN1, PDE4D, MED12L, UBR3, OSBPL10, ROBO1, CSMD3, MACROD2, SATB2,
BCAS3, SMG7, ZEB2, NSMCE2, SIPA1L1, HEATR5A, NEBL, NCOA2, EIF4G3, ZNF385D, RUNX1T1, HNRNPC, MAML2, IARS1, TENM2, AARS1, NBEA, EXOC4, WDR70, CDC42BPA, SIK3, SGCG, FAF1, PRTG, PHF14

Decreased expression (100):
- VIM (vimentin)
- TMSB10 (thymosin beta 10)
- GAPDH (glyceraldehyde-3-phosphate dehydrogenase)
- PTMA (prothymosin alpha)
- RPS6 (ribosomal protein S6)
- PHIP (PHIP subunit of CUL4-Ring ligase complex)
- RPS16 (ribosomal protein S16)
- MDK (midkine)
- NUCKS1 (nuclear casein kinase and cyclin dependent kinase substrate 1)
- RPL35A (ribosomal protein L35a)
- WSB1 (WD repeat and SOCS box containing 1)
- HSP90AA1 (heat shock protein 90 alpha family class A member 1)
- HSP90B1 (heat shock protein 90 beta family member 1)
- RPS8 (ribosomal protein S8)
- GNAS (GNAS complex locus)
- MARCKS (myristoylated alanine rich protein kinase C substrate)
- UACA (uveal autoantigen with coiled-coil domains and ankyrin repeats)
- RPL11 (ribosomal protein L11)
- COL1A2 (collagen type I alpha 2 chain)
- RAI1 (retinoic acid induced 1)
- RPS19 (ribosomal protein S19)
- PFN1 (profilin 1)
- B2M (beta-2-microglobulin)
- RPL23 (ribosomal protein L23)
- TPT1 (tumor protein, translationally-controlled 1)
- CTNNA3 (catenin alpha 3)
- ATP5F1B (ATP synthase F1 subunit beta)
- NACA (nascent polypeptide associated complex subunit alpha)
- PPDPF (pancreatic progenitor cell differentiation and proliferation factor)
- ITGAV (integrin subunit alpha V)
- MRPS30 (mitochondrial ribosomal protein S30)
- H3-3B (H3.3 histone B)
- RPLP0 (ribosomal protein lateral stalk subunit P0)
- HSPA5 (heat shock protein family A (Hsp70) member 5)
- RPL12 (ribosomal protein L12)
- PSMA7 (proteasome 20S subunit alpha 7)
- ISG15 (ISG15 ubiquitin like modifier)
- BACH2 (BACH transcriptional regulator 2)
- MYL12B (myosin light chain 12B)
- RTN4 (reticulon 4)
- HSPB1 (heat shock protein family B (small) member 1)
- CBX3 (chromobox 3)
- TSC22D2 (TSC22 domain family member 2)
- RPL9 (ribosomal protein L9)
- TMSB4X (thymosin beta 4 X-linked)
- RPL15 (ribosomal protein L15)
- ACTG1 (actin gamma 1)
- PGK1 (phosphoglycerate kinase 1)
- RPLP2 (ribosomal protein lateral stalk subunit P2)
- RPS25 (ribosomal protein S25)
- RPL19 (ribosomal protein L19)
- SERBP1 (SERPINE1 mRNA binding protein 1)
- BAZ2A (bromodomain adjacent to zinc finger domain 2A)
- RPLP1 (ribosomal protein lateral stalk subunit P1)
- FST (follistatin)
- SERF2 (small EDRK-rich factor 2)
- THOC2 (THO complex subunit 2)
- KPNB1 (karyopherin subunit beta 1)
- ERO1A (endoplasmic reticulum oxidoreductase 1 alpha)
- RPL5 (ribosomal protein L5)
- CALR (calreticulin)
- SFRP4 (secreted frizzled related protein 4)
- SETD5 (SET domain containing 5)
- RPS27A (ribosomal protein S27a)
- EMP1 (epithelial membrane protein 1)
- S100A9 (S100 calcium binding protein A9)
- NAP1L1 (nucleosome assembly protein 1 like 1)
- POTEF (POTE ankyrin domain family member F)
- NRG1 (neuregulin 1)
- ENO1 (enolase 1)
- YES1 (YES proto-oncogene 1, Src family tyrosine kinase)
- LOC112694756 (uncharaterized LOC112694756)
- CAMTA1 (calmodulin binding transcription activator 1)
- ZFP36L1 (ZFP36 like 1 zinc finger CCCH-type)
- MAP3K2 (mitogen-activated protein kinase kinase kinase 2)
- CNRIP1 (cannabinoid receptor interacting protein 1)
- CCN2 (cellular communication network factor 2)
- RPL8 (ribosomal protein L8)
- RPS24 (ribosomal protein S24)
- RBM25 (RNA binding motif protein 25)
- YBX1 (Y-box binding protein 1)
- DEK (DEK proto-oncogene)
- TOP2A (DNA topoisomerase II alpha)
- PPP1R12A (protein phosphatase 1 regulatory subunit 12A)
- RPL34 (ribosomal protein L34)
- RPL18 (ribosomal protein L18)
- FTL (ferritin light chain)
- FBL (fibrillarin rRNA 2'-O-methyltransferase)
- RPL26 (ribosomal protein L26)
- RPL30 (ribosomal protein L30)
- THBS1 (thrombospondin 1)
- HMGB1 (high mobility group box 1)
- PABPC1 (poly(A) binding protein cytoplasmic 1)
- ZC3H15 (zinc finger CCCH-type containing 15)
- KTN1 (kinectin 1)
- MRPS6 (mitochondrial ribosomal protein S6)
- MT2A (metallothionein 2A)
- NDUFV2 (NADH:ubiquinone oxidoreductase core subunit V2)
- RPL36A (ribosomal protein L36a)
- P4HA1 (prolyl 4-hydroxylase subunit alpha 1)

Gene set: Encorafenib_NCI-H661
Encorafenib perturbation in NCI-H661 cell line (Tahoe Therapeutics)
